Organism: Homo sapiens
Source: Enrichr library LINCS L1000 CRISPR KO Consensus Sigs
Set type: genes differentially expressed after knockdown, knockout, mutation or overexpression of the named gene
Resource: https://maayanlab.cloud/sigcom-lincs/#/Download

Up-regulated or higher (248):
SMAD1, TMX4, IL27RA, ITPR1, FGF13, CD81, TREM1, RARRES1, DHFR, TSPAN7, TTC3, ATP1A1, MLEC, SMC2, TMEM106B, GLUL, KIF20A, MRTFB, SLC16A1, NCOA1, CAPN7, OLFM1, ACACA, PDE4B, ARHGDIB,
PIK3R1, RETREG3, TBL1X, PUM2, HNRNPA3, MAOA, IL2RG, NFAT5, NUP133, CHPT1, GOLIM4, SLC19A1, MGP, ARL3, NUDT21, DHRS11, SEPHS1, LEF1, A2M, PTPRZ1, MAP2K6, RAB13, KIF5C, ACOX1, ZCCHC14,
PRF1, PRPF4, CKB, GPD1L, DDHD2, PRKDC, KIF15, KIF1B, PTCH1, PSIP1, PCDH9, SELENOP, HSD17B4, BCLAF1, KAT7, NRN1, SYNE2, PCYOX1L, SPARC, ST6GAL1, RPS6KC1, MCM6, CTNNA2, SORD, DTL,
MMP12, ERAP2, CDK5R1, ID4, SCYL2, SF3B3, PDE8B, MPPED2, SCAMP1, TERF2, SATB2, PDIA3, TIMM17B, SRSF1, RAD23B, GNA13, LMNB1, GIMAP5, PRKCB, NASP, TRAPPC3, CCNA2, GNAQ, CYFIP1, BUB1,
ATP6V0E2, ALDH5A1, EIF2AK1, HMGB2, ANP32E, ZBTB18, ADGRA3, ZNF443, FUCA1, POLA1, CTSB, HDAC6, GANAB, RBL2, NFIB, BLM, CS, GPM6A, OPA1, ACP6, TRIP13, NES, ADARB1, LRP4, PRKCA,
PSRC1, ITGA6, ZNF266, PRAME, SLC39A8, TPX2, RBMX, PAPSS1, CHN1, SIRT3, EML4, TLK1, CLSTN1, RCN2, DHTKD1, COPS7A, PRUNE1, PTPN4, RRM2, APMAP, RRM1, CD163, CCNF, ARHGEF9, CHST2,
NBPF10, LRBA, LAPTM5, AP2B1, TAF9B, STAT5B, PDP1, ANKRD17, MPP1, LRIG1, TCTA, MDC1, PIP4K2B, COX15, SLC26A2, MTMR4, CASC3, HMGB1, FGFR3, MSX1, WWOX, ENO2, GZMA, PTBP3, ACSL5,
TUBB, CEP55, PBX1, FCGBP, CSGALNACT1, FXYD6, PDE4D, NUCKS1, GLG1, AKAP7, ZNF274, GCLC, MTHFD1, SLCO2B1, DEK, PSMD3, GLUD2, GPM6B, EFNB2, HP, CCDC47, TARBP1, TIMELESS, TIA1, FKBP5,
DIAPH2, LIPT1, THYN1, MRPL40, KCNN4, CPD, ADCY3, FABP1, SMARCA4, SPTBN1, MED24, SPARCL1, DLGAP5, IGFBP2, SUCLG2, TGM2, HS2ST1, FAM3C, RDX, UNC13B, EXOC5, NDRG3, MFHAS1, PJA2, GRIA2,
DNMBP, TOP2A, SLC5A6, FAM107A, GLUD1, CASP2, IGFBP5, GK, LANCL1, IMPDH2, BDH1, CPVL, C1QB, SLC37A4, SFMBT1, RFC5, GTF2I, RPA2, LIG1, EPHB2, PGAP3, SORL1, FTO

Down-regulated or lower (246):
HDAC9, UCHL1, TNNC1, FAP, PPP1R1A, DSE, LGALS3BP, INHBA, AKR1B10, CYB5A, ATG101, FLG, TFF2, CCN5, POLD4, HMOX1, RSAD2, GULP1, SCG5, ASS1, TM4SF1, LY6E, G0S2, LMCD1, CA2,
MVP, FHL2, SPINT1, ETFA, LCN2, THBS2, SCGB1D2, MBP, SERPINB2, BEX4, HBD, HOXC6, EPS8L1, ATF3, CILP, MX2, HSPB8, PLK2, ADM, ABCA8, DPP4, GAS6, TUFT1, SPON2, KRT14,
RAP1GAP2, GDPD3, DNAJA3, TFPI2, OGFRL1, AKR1C3, RHOD, PLIN1, GADD45A, CRISP3, VCAM1, SCGB2A2, CCNL1, KRT23, PLAAT3, LY96, IFI27, CKM, IRF7, CREM, WTAP, KRT19, RECK, CNIH4, CALML5,
ARMCX1, CGA, KLK5, GLS, CLEC2B, MMP3, CHGB, PPIF, PERP, KRT7, RRAGC, UFM1, MX1, CXCL8, MOSPD1, HSPA2, IL32, SLCO3A1, VTCN1, EEF1A2, RABGGTB, AZGP1, PHLDA2, SGCE, DUSP5,
FABP4, AMOTL2, ASNS, NR0B1, LRRC15, TGM1, TIMP2, PMAIP1, CD36, CX3CR1, GAS1, PXDC1, MYO6, AK1, CLEC3B, PLEKHM1, CHIC2, BICC1, GNG11, RABAC1, SLC38A2, IFRD1, ADIPOQ, AKR1C1, CITED2,
CTSE, SPINK1, SOWAHC, RTN2, GPX3, TNNI1, P3H2, PAWR, LAMP5, IFIT1, RAB32, TNFRSF11B, RRAD, MICAL2, MAP7, HSPA1A, SCGB2A1, MYRF, PLXNC1, GDF15, PYCARD, MMP1, CDKN1A, KRT8, PRSS3,
CKS2, CXCL12, TNIP1, RPS27L, CD55, DLC1, DCN, SGK1, LAT2, CCNG2, KLK11, ISG15, PPL, TIMM22, GSTM3, FST, NXN, CRABP2, HSPA6, GREM1, AMIGO2, SLPI, TNFAIP6, FAM13B, KLK6,
PDZK1IP1, PPP2R3A, TXNDC9, TES, IFIT3, GATA6, DHRS2, ANK2, SLC38A1, CHAC1, RND3, EPHA2, COMP, CEMIP, FTH1, TOB1, SUPV3L1, BAD, IGFBP6, IFI6, CAVIN3, ECM2, TNNT1, COL10A1, PROM1,
THBS4, CLTB, IPO13, SFRP4, KLK10, ECM1, NUPR1, THBS1, TRIM16, S100A12, CXCL14, DDIT3, KLK7, PTP4A3, PTK6, PXDN, IFI44L, KCNK12, TM4SF4, RBP4, TFRC, ME1, CST6, UPP1, AKR1C2,
PPP1R15A, STC2, F2RL1, PDGFRA, EVI2A, CRCT1, VNN1, FILIP1L, TUBA4A, MFAP5, ADIRF, ADO, CRYAB, SST, HOPX, IER5, HSD17B2, ASPN, PHACTR2, TAX1BP3, RFTN1

Set: SLC6A2
